# N-Nitrosodiethanolamine

Organism: Homo sapiens
Source: Enrichr library LINCS L1000 Chem Pert Consensus Sigs
Set type: genes differentially expressed after treatment with a drug or compound
Resource: https://maayanlab.cloud/sigcom-lincs/#/Download

Up-regulated or higher (242):
MFAP2, SV2C, RNF128, INPP5A, TAC1, PILRB, PJA1, MCUR1, CREB3L2, FGG, GPM6B, DCUN1D4, KIF20A, PDZD2, PURA, TIMP3, LSM8, TRO, NAP1L1, ACKR1, PXDN, ANXA10, ADH1B, MSX1, ZBTB38,
CDV3, SPRED2, DNMT3B, GBP1, NFATC3, VGF, FBLN1, RHOBTB3, FASN, SPAG16, COL11A1, C2CD5, EGFL6, WT1, NBN, TENT5A, ALDH5A1, HSD17B2, RBP4, NUP85, CPB2, S100A2, BTN3A2, ZNF512B, MAP4K1,
SLC22A17, PLOD2, KCTD12, GAS2, CCN1, SCG2, PLXNC1, SORL1, F3, CD40, OSMR, VTCN1, CAST, BCL11B, FKBP1B, CXCL12, TBL1X, IRS1, EML4, PLAAT4, SGPL1, IL11RA, SMARCA1, HSD17B6, SUN1,
EIF5A, PXDC1, AP1G2, HDAC3, HSPA13, LAMB1, SPOCK2, GZMK, DHDDS, SDR39U1, NEK9, TCTN3, BEX1, SELENOP, ATP1A1, GCH1, TFPI2, ENPP1, MEOX1, GGCT, SEL1L3, CD36, IGFBP1, ITGA7, SDC1,
PRPSAP1, RARRES2, TSPYL2, PCYOX1, INPP5F, NR2F6, SAP30BP, C4BPA, SALL2, CP, NR3C1, MIA, SPINK2, KLF9, C4BPB, MFAP4, MCOLN1, PDIA3, A2M, FKBP11, LTB, MAOA, LGALS3BP, FERMT2, TSPYL5,
SLC25A6, LITAF, ARMCX3, CPVL, OPN3, PTPN13, FGA, PON2, CDH11, PJA2, DIPK1A, TCF7L2, METTL17, AHNAK, PLOD1, FBXO11, STK10, ALCAM, GPATCH8, COG7, THY1, MAP7, IL18, SLC6A14, GNAL,
SCUBE2, LPAR2, LHFPL6, POLR3G, ADAM8, BACE2, VAMP1, PAN2, GGCX, SDC2, CDCA4, CELF1, CTSW, STK17A, CXCL6, ABCA5, SIX1, PBK, ADAM12, TIMM9, PON3, DNAJA3, IL2RG, MEIS1, TM4SF4,
CPS1, SPINK1, APEX1, ADGRG2, ID4, NR2F2, ERAP1, CD27, BST2, GSTM3, IL6, CALD1, IKZF1, GYG2, NEMP1, PNN, SERPINB4, CITED1, IKBKE, TGFBR2, RBPMS, TTR, PEG3, CPA3, TMEM255A,
CXADR, CXCL9, GAS1, GTF2H4, KRT17, SOBP, FNDC3A, LAPTM4B, PNMA2, PBX3, ZNF277, HACD2, RUNX3, SELL, CPE, ARHGEF40, HSD17B11, SFRP4, ITM2C, RABGGTB, FNBP1, SDC3, ASPN, MARCKS, FUBP1,
SNAI2, MYH10, ADIPOQ, TRIM14, CCL19, APOA1, CADM1, DHRS2, PDE10A, FGFR1, EIF4B, ADD3, GZMA, FUS, OXA1L, LSM5, KHNYN

Down-regulated or lower (248):
WDTC1, NDP, COL6A1, PDHX, EMP1, AKT3, FAR2, GPX4, MS4A4A, HERPUD1, RRAD, AQP1, STK38L, ADH5, MMP9, POLR2I, DHRS9, AMIGO2, BIK, CRIP1, SAMSN1, MAPKAPK2, ATF3, LGALS3, BSG,
CD9, KLK11, TOR1AIP1, SCGB1D2, MEF2C, PLCB4, GALNT7, CEACAM1, TPD52L1, VSIG4, GALNT6, RORA, MME, DACH1, HDDC2, SLC12A2, UBE2M, STAR, AOC1, PLBD1, HSPA2, PI3, GPNMB, CDKN1C, QRSL1,
LDHB, PHYH, FPR1, SNRPB, BBOX1, RHCG, VAT1, ALOX5AP, JADE2, CLEC5A, ACAT1, RAB33A, HLA-DRA, MCM6, MAL, TMEM147, RRAGD, RASSF2, MAGEA3, IDH2, CHI3L1, S100A12, PCNA, KRT18, SLN,
PCOLCE2, CHMP2A, ZNF410, CD163, CTSS, TGFA, NOP56, CDS2, GPER1, OAZ1, EEF1A2, SIK1, MYL1, MYBPC1, LTF, CEACAM7, TIMM8B, SPINT2, NDUFA9, TP53I3, TYMS, COX6B1, QPCT, TMEM230, TPM3,
FKBP1A, MYB, ELANE, ATP6V1D, HLA-DRB1, SERPINB6, MT1E, LAMC2, MT1G, MT1M, IARS2, PRTN3, SLC6A8, MAPK13, UBE2S, FERMT1, HSPB6, MB, FXYD3, PKM, GOLT1B, LGALS9, PRUNE2, PEPD, RUBCNL,
NSFL1C, HDGFL3, CEACAM6, SELENOT, IDH3B, FBN2, YWHAE, MYO6, TRIM28, LAPTM5, MGAM, VPS37B, CTSZ, MYOT, IL33R, ST18, RBPJ, CLIC5, MTMR11, SH3BP4, MLF1, GRIA2, WIF1, CAPG, SLCO4A1,
STEAP1, GSTP1, PHLDA2, EPS8, PLCB1, GATA3, CYB5R2, PDLIM5, CAMK2N1, COX7A1, PADI2, CAPNS1, CKS2, GPX1, PTPRO, MAGEA6, S100A9, ALOX5, NTRK2, MALL, LIN37, LYN, FOXG1, AKR1C3, CLDN10,
BCL2, DOK5, CYFIP1, AREG, CPB1, ITM2A, FTH1, S100A11, MS4A3, TBXA2R, MAST4, CHI3L2, DSTN, CSTA, RNASE1, GALNT14, CALM3, LDB3, RNASE2, AK1, EFHD1, WTAP, BST1, NT5E, RETREG1,
TBCB, MANSC1, S100A8, HBB, APOLD1, PSMD4, PARVB, TMEM176B, STAP2, SRGN, SPRR3, CD74, HERC6, MYL2, RBM42, NXT1, ATRN, HSPB8, MKKS, ANPEP, CEACAM5, CKM, KLK6, SATB2, LMO2,
FRMD4B, SMAD7, LRRC17, PTPRE, UCHL1, IRF6, BMP2, ISG15, LCN2, TM6SF1, TNNT1, EMX2, ZNF586, MGP, TPPP3, MOSPD1, ATP6V0D1, SINHCAF, EIF1AY, COCH, TNNC2, EPHB2, CRNKL1
